Organism: Rattus norvegicus
Source: Enrichr library DrugMatrix
Set type: genes differentially expressed in rat or human cells and tissues after a compound
Resource: https://ntp.niehs.nih.gov/drugmatrix/

Up-regulated or higher (259):
C1qbp, Cldn3, Gstp1, C1qa, Serpina3n, Pecr, Pkig, Cth, Gbe1, Hp, Ubqln1, Selenop, Lrp1, Smim14, Maob, Immt, Tm4sf4, Gstm1, Rarres2, Mcee, Copz1, Kcna2, Tor1a, Ldhal1, Hao2,
P4hb, Hsd3b7, Fabp7, Gnpnat1, Ccdc80, Dennd5a, Kynu, Slc38a4, Ssr3, Cpb2, Tram1, HSD3B, Tmem205, Slc16a1, Dio1, As3mt, Fmo1, Prpsap2, Ndufb11, Srsf5, Cdip1, Slc2a2, Pgrmc1, Rrp7a, Otc,
Akr1d1, Nnt, Ctsc, Banf1, Cpq, Ppp2r1b, Comt, Khk, Rps17, Coa5, Nipsnap1, Nsmaf, Pck1, Abhd14b, Rdh16, Ak3, Acox2, Golga7, Olr59, Cyb5a, Ces1c, Nfe2l2, Serp1, Sft2d2, Rad23b,
Pgam1, Csad, Copa, Clp1, Rfx7, Mrpl16, Gamt, Prkd3, Pef1, Ephx1, Ube2b, Mst1, Tmbim6, Timm23, Stt3b, Rnf10, Cyp2a2, Slc37a4, C13h1orf115, Scp2, Unc5a, Gars1, Apoa2, Csrp1, Enpp2,
Ang, Rpl6, Selenbp1, Tln2, Rps3a, Dnajc3, Pfkfb1, Abcb6, Hsd17b6, Sumo3, Slc39a8, Psma1, Pnrc1, Adam10, Mtarc2, Dhtkd1, Gda, Slc10a1, Sult1e1, Cycs, Uqcrc2, Proc, Gucy1b2, Zfp36l1, Cideb,
Stmp1, Pigr, Ldha, Fth1, Atp5mc3, Mrps7, Gsta2, Mrps5, A2m, Arf5, Lman1, Jpt2, Kat2b, Ppp2r5e, G6pc1, Vtn, Isca2, Pabir1, Larp4b, Abcf2, Map2k5, Slc19a2, Creg1, Stac3, Shfl,
Spcs3, Baat, Hrg, Ugdh, Pah, Tmed2, Cpt1a, Cd14, Gchfr, Mpc1, Gpm6a, Tubb4b, Psmd2, Thnsl2, Mtch2, Pnp, Echs1, Gclc, Akap4, Cops9, Agxt2, Tfrc, Acadm, C4bpa, Ndufb10,
Cyp3a23-3a1, Oxa1l, SULT1C1, Cisd1, Cyp2c11, Cmpk1, Gldc, Ugt2b15, Sec22b, Glod5, Insig2, Prdx1, Slc22a18, Tpcn1, Cpeb4, Ddc, Inhbe, Mgst1, Adi1, Klkb1, Cyp1a2, Mal2, Ahcy, Icam1, Adss2,
Serpina3m, Cdc42, Tspan12, Slc25a3, Helz2, Alb, Hsd17b12, Plg, Nipsnap3a, Bkgd, Sec11a, Ssr2, LOC302085, Egfr, Ccdc47, Gdi2, F5, Slc27a2, Cltc, Abi1, Htra1, Nedd4, Ddx6, Tsc22d1, Uso1,
Adra2b, Adora3, LOC685548, Tmem176a, Akr7a3, Nrep, Pdia3, Bzw1, Dars1, Apoc1, Cdo1, Nt5e, Eif5, Gstt3, Crb3, Cd302, Acsl1, Tmt1a, Cxxc5, Txnip, Sult1a1, Tat, Cela1, Rraga, Vps51,
Samm50, Pcbp1, Cr1l, Cyp2c22, Dpyd, Cyp3a18, Perp, Slc40a1, Gc

Down-regulated or lower (341):
Abhd2 Acaa1b Acaa2 Acadl Acads Acly Acss2 Acy1 Adh1c Adtrp Aif1 Akap17a Akr1a1 Akr1c14 Alad Alcam Amacr Amfr Anapc11 Ankrd13c Apcs Apoa1 Apoa5 Apoe Arg1
Arhgef3 Arhgef7 Asgr1 Asgr2 Aspg Atf3 Atg101 Atp5f1a Atp5f1c Atp5mf Atp5pb Atp5po Atp6v0b Atp6v1c1 Atp6v1f Avpr1a Azgp1 Bag3 Bola1 Bri3 Btf3 Btg2 C1qb C1qc C3
C4bpb C5l1 C9 Ca3 Calm2 Camk1 Canx Carhsp1 Cavin3 Ccdc126 Cd36 Cd74 Cdc50a Cdc50b CES5 Cfap20 Chchd3 Churc1 Clta Commd9 Cope Cops4 Cox7b Cp Cpa1
Ctsf Ctsl Cxcl12 Cyp2c6 Cyp2e1 Cyp51 Cyp7a1 Ddhd1 Ddx27 Decr1 Depp1 Dgat2 Dnajc15 Dnpep Dpp4 Dpys Eci3 Eef1b2 Eef2 Ehhadh Eif3h Emc3 Etfb F10 Fabp1
Fads1 Fads2 Fahd2a Fam89b Fasn Fbp1 Fbxw5 Fcgrt Fcna Fetub Fmo5 Ftcd Gadd45a Gadd45gip1 Gck Gdf15 Gk Glmp Glod4 Glul Gne Gnmt Grhpr Grpel1 Gsta3
Gusb Haao Hacd2 Hadh Hal Hexa Hmg20b Hmgb1 Hmgcs1 Hmgn1 Hpn Hsd17b2 Hspa8 Hspe1 Iah1 Ibsp Id2 Ier2 Ifrd1 Igfbp2 Il33 Inpp5b Itih3 Itih4 Itpa
Jtb Kmo L3hypdh Laptm4b Lcat Lhpp Lipc Lmbrd1 LOC120101643 Ltap1 Luc7l2 Macrod1 Mat1a Mfsd2a Mgmt Mlycd Mpnd Mrpl27 Mrpl28 Mrpl41 Mrpl9 Mrps12 Mrps16 Mrps24 Mrps35
Msmo1 Mtarc1 Mtx2 Mvd Mvk Nae1 Napa Naxd Naxe Ndufa3 Ndufa5 Ndufaf8 Ndufb5 Ndufb7 Ndufb8 Ndufs7 Ndufv2 Ninj1 Nit1 Nlgn2 Nme1 Nme2 Nme3 Nop53 Notch2
Npc2 Nsdhl Nudt4 Nupr1 Oaf Orm1 Os9 Osbpl9 Pacc1 Pccb Pdcd2 Pdcd6ip Pemt Pfdn5 Pgap6 Pgcka1 Pgrmc2 Phb2 Pklr Plaat3 Plin3 Plpp3 Pmpca Pmvk Polg2
Pon1 Pop5 Ppp1ca Prlr Prodh2 Psma5 Psma6 Psmb10 Psmb3 Psmb4 Psmb7 Psmc1 Psmc2 Psme1 Psme2 Psmg1 Pts Pxmp2 Pyroxd2 Rab17 Rab29 Rack1 Ran Rbbp7 Rbis
Rbm8a Rbp1 Rdh11 Retsat RGD1309362 RGD1561181 RGD1564906 RGD1565157 Rnase4 Rnaset2 Rnf130 Rpl10 Rpl10a Rpl12 Rpl23 Rpl32 Rpl35a Rpl39 Rps10 Rps11 Rps15 Rps19 Rps20 Rps5 Rps6
Rps7-ps20 Rps8 Rpsa RT1-Da S100a16 Sar1b Sarnp Sc5d Sdc2 Sdf4 Selenoh Selenow Serpina10 Serpina3c Sert1 Shmt2 Slc22a7 Slc25a20 Slc25a25 Slc35b3 Slco2b1 Smad5 Snrnp25 Snrpel1 Sod1
Son Sparc Spp2 Srd5a1 Srrm2 Srsf11 Stap2 Stard10 Sub1 Sult2a1 Swi5 Tacr1 Tars1 Tbca Tcp1 Timm10 Timm8a1 Tmem11 Tmem135 Tmem14c Tmem256 Tnfrsf9 Tpt1 Txn1 Tyrobp
Ube2g2 Ube2l6 Uqcrh Urah Urod Use1 Usp14 Vdac3 Vegfa Vkorc1 Vrk3 Washc3 Wbp1l Wbp2 Yars1 Zfand6

Set: Rofecoxib-800 mg/kg in Corn Oil-Rat-Liver-3d
